Gene set: Genes Down-Regulated In Genes Changed In HDACi 4B Treated Vs Untreated Healthy Donor Blood Cells GSE30933
Species: Homo sapiens
Database: Enrichr library HDSigDB Human 2021
Study: GSE30933
Set type: gene signatures collected for Huntington's disease research
Resource: https://www.hdinhd.org/

Genes (475):
DIMT1, STX7, ROCK1, MAN2B2, KDM3A, CLTA, HSPA4, TMEM236, ATG7, HEATR1, WDR12, RNASEL, TLR1, CRELD2, SREK1, SLC1A3, TCP1, CCT6A, ALDH6A1, FAM199X, NRROS, AP1B1, ZBTB3, EPC1, SLC2A8,
FUOM, FAM174A, MARCO, RARRES1, KRT75, SERPINH1, ALYREF, MLEC, RPS21, STEAP3, CCNYL2, ODC1, SULF2, AVEN, AFG3L2, ENDOG, PARVG, SRFBP1, CETN2, NIPSNAP3A, TOR4A, CHMP2A, FAM86B1, LILRB1, NSDHL,
MGMT, DRC9, CTNS, SGK3, DPP3, ACTR3, GALNT1, CD209, FANCD2, MICOS13, DLD, ZDHHC24, SMIM12, MRPS35, LSM6, CARD6, CHMP3, ME2, FAM86B2, PTRHD1, CERS2, WTAP, A2M, PRXL2A, ARHGAP18,
ADAP1, MSMO1, PEX10, LGALS9, NUPR1, FZD1, EIF1AX, MYO5A, EEF2KMT, CFAP46, GPATCH4, PPID, TMEM26, NANS, MGLL, PLPP5, GADD45G, KMO, SGPL1, ISOC2, YWHAG, RALB, HSPH1, GPR137, DDT,
THOC6, LGALS9B, SPATS2L, OSBPL11, FRMD3, SRM, ACO2, HSP90B2P, GIMAP6, IFT25, TPCN2, SLC38A6, UQCRC2, MRPL15, CLEC4A, RTP4, ARMC6, CCNYL1, BTK, PMF1-BGLAP, ANKHD1, RNF103-CHMP3, PMF1, RNH1, TOR3A,
NAGPA, NAAA, LILRB5, NME2P1, CAPG, ALK, SCIMP, EDNRB, TUBB4B, FOLR2, MKKS, NRP1, SLC39A11, ACY1, EAF1, ARPIN, SPRYD4, DDTL, RAD51AP1, GRIN3A, GANAB, GOSR2, RHNO1, SLC45A3, TNFRSF14,
SLC25A13, YIF1B, ETNK1, NME1-NME2, HK3, GOLGB1, ATP6V0C, DNAJC3, PSMG1, IDH2, HSP90B1, DUS3L, SPCS2, POGLUT3, DNPEP, LANCL2, NME2, SUMF2, MMP25, ALG14, TXNDC15, PIK3AP1, ATL3, SLC1A5, CYREN,
CFP, GPR34, TRAK1, WSB1, NIPSNAP2, TMT1A, TM4SF19, TUBA1C, ZCWPW1, IL27RA, NARS1, TXNDC17, CD163, CAST, NAGA, PEPD, SLC33A1, ATP2A2, GMPPB, LST1, GIMAP8, LILRA6, LILRA1, WSB2, CAPN1,
CAMK1D, BANF1, MED8, MRPL54, DNM1L, STAB1, TMEM268, AHSA1, CPNE8, SNAP23, STARD3NL, SLC35F6, BLOC1S5, FUCA2, EIF1AY, EMC1, FAM162A, TRPV4, POLR1C, MAK16, IFT74, GSTP1, MAP3K20, CCDC43, COPG1,
SUSD1, TRIM47, MRPS7, PLK4, PRXL2C, ME1, CD164, EIF2B3, PARVB, PHACTR1, CYC1, NLN, BAG6, TUBA1A, COQ2, BMP2K, RAB2A, HAMP, ENC1, DNPH1, SPAST, VRK2, NUDCD2, BPNT2, SLC29A3,
CHCHD3, TNFSF13, COMMD10, KCNK13, TTC27, LILRA3, FCHO2, SHLD2, MCTS1, IQCK, TMEM192, TSLIG3A, MIX23, MLST8, NR1H3, IER3IP1, CCNYL3, ELOVL1, LRMDA, RPN1, NQO1, FOLR3, FGD2, LILRA2, SLC35B1,
FMNL2, HNRNPA3, GTF3C6, LRRK1, ZMYND11, PLPP3, SPCS3, DOCK7, ADORA3, CD4, PCBD1, PLOD1, TXNL1, SCARB1, RBM28, LRFN4, GNB4, EIF4E2, CXCL12, PGLS, ATP1B3, PSMD14, PSEN2, DMAC2L, NIPSNAP3B,
ACOX1, SAMD4A, RBM4B, SEC13, ICAM1, SYNCRIP, C8orf44-SGK3, TMEM167A, MPHOSPH6, EBNA1BP2, SLC38A7, CCNL2, OSGIN1, CCT3, TRPV2, NEU1, TNFRSF17, LILRA4, ESR1, CCL2, SQSTM1, FBN2, MSTO1, MRTO4, PIWIL2,
COPRS, GTF2IRD2, PAK1IP1, PARPBP, TEDC1, HDGF, SMARCB1, FEZ2, GASK1B, ELL2, DLAT, RASGRP3, CYP51A1, SEC22C, COLEC12, GPI, RAB3IL1, COX14, BCKDHA, AP5S1, SNRPC, TUBGCP3, ZFYVE16, PIR, PLOD3,
UBE4B, UFC1, RRP12, HMOX1, GLUL, IPO7, RPN2, DHRSX, MPDU1, BLVRB, LILRB2, PES1, ENTPD1, CANX, HPS1, LMNB1, CTPS1, GTF2IRD2B, LACTB, MTREX, TAPBPL, FKBP2, RBM47, ATF5, PBRM1,
SLC48A1, ACP2, IL4, CTSO, HAT1, IRAK1, COQ7, CHCHD4, DNAJA4, QTRT2, TMEM144, NDUFB10, COA4, INTS2, ANKHD1-EIF4EBP3, SLC6A6, RESF1, SDHC, SFXN4, PHPT1, IL12RB1, KPNA2, DCTN4, OS9, RBM7,
STT3A, MYDGF, FERMT3, KCNK6, ATP6V1F, HVCN1, GPR84, MAPK13, CYRIB, PDIA4, MCOLN1, BLNK, HYOU1, VPS50, ATP6V1H, APOBR, SNX8, ERGIC2, LGALS9C, SIDT2, SEC23B, CFAP36, SPAG7, PPP1R12A, PEBP1,
PDIA6, ZNF185, FBXO6, CHP1, KCNMA1, IBTK, ALG8, GTF2H1, HCFC1, ANXA4, EMC7, FARP1, ITPA, CD84, TANGO2, POLR3F, KCNJ5, PIGW, ARSB, NRAS, RCN1, GUF1, DESI1, RBM3, TOGARAM1,
PRPF38A, SRPK2, RRP9, CPSF2, RELB, URB2, ADI1, DSC2, SFPQ, QKI, ADCK1, ARPC3, CRTAP, SLC2A9, VTI1B, MYO7A, LXN, RNASEH2B, GBE1, PHYH, RTCA, CTSK, PCCB, NXT2, COMT
